Organism: Homo sapiens
Source: Enrichr library LINCS L1000 Chem Pert Consensus Sigs
Set type: genes differentially expressed after treatment with a drug or compound
Resource: https://maayanlab.cloud/sigcom-lincs/#/Download

Up-regulated or higher (247):
ABCC5, ABCE1, ACAT2, ADO, ADORA2B, AGT, ALDH1A2, AMD1, ANOS1, AP5M1, ARG2, ARHGDIB, ASCL1, ASRGL1, ATP5PB, BTBD1, C1QBP, CARD10, CASP10, CCDC86, CCL2, CCNA2, CCND1, CCND2, CCNE2,
CCR2, CCT2, CD1E, CD40, CDC42, CDC42EP3, CDH6, CEACAM5, CHCHD7, CHERP, CHST2, CIAPIN1, CISH, CLP1, CNIH1, CPB1, CPSF6, CPVL, CREB1, CRIP1, CYP1B1, DCAF10, DEFA5, DEFA6, DHCR24,
DHRS2, DKC1, DNAAF5, DNM1L, DPYSL2, DTL, DUSP7, DYRK2, EEF1E1, EIF1AY, EIF4E, EIF4G1, ELK3, ELOC, ELOVL6, EMP3, ERLIN2, ESR1, EXOSC4, FABP6, FAM120A, FASTKD2, FASTKD3, FDPS, FIS1,
FJX1, FKBP14, FOSL1, G3BP1, GALNT6, GNAS, GNG10, GREB1, GREM1, GRWD1, GTF2A2, GUCY1A1, HES1, HNMT, HOXA10, HOXB2, HOXC6, HSPA14, IARS2, IL1RAP, IMP3, INAVA, INPP5A, IPO5, ITGA4,
ITGAE, KCNE4, KDM5D, KIT, KLF10, KRT19, LAMP5, LCMT2, LMNB2, LMO2, LSM1, LSM5, LSM7, LYPD1, MAGEA12, MAGEA3, MAGEA6, MCUB, MECOM, MGAT2, MIEF1, MN1, MOB4, MRPL15, MRPL16,
MRPL20, MRPL3, MRPS2, MRPS28, MSMB, MSMO1, MTCH2, MYC, NAA15, NACC2, NCOA4, NOAZFP, NOP16, NOTCH1, NOTCH2, NPY1R, NXN, NXT1, PAEP, PAK1IP1, PCNA, PCP4, PDGFC, PFDN4, PLAC8,
PLAT, PLCB1, PLEKHF2, PLN, PNMA1, POLE2, POP4, PRELID3B, PRKAR2B, PRKCB, PRSS23, PSMA2, PSMA3, PSMA4, PSMA6, PTGIS, PTPRN2, PXMP2, PYCARD, RAN, RBM3, REG1A, REG1B, REG3A, RNF138,
RNF139, RNF6, RNF7, RPL26L1, RPP38, RPS4Y1, RRS1, SACS, SCAF4, SDC2, SEC23A, SESN1, SHQ1, SHROOM2, SKP2, SLC30A1, SLC3A1, SLC44A4, SLC61A1, SLIRP, SMAD7, SMTN, SNAI2, SNRPE, SNRPG,
SORL1, SPON1, SPP1, SQLE, SRM, SS18L2, SUB1, TBC1D12, TBC1D9, TCF21, TFF1, TFF3, TGFA, TGFBRAP1, THAP12, TIGAR, TIMM10, TIMM13, TIMM17A, TIMM9, TIPARP, TMEM123, TMEM158, TMEM165, TMEM70,
TMX1, TOR1A, TRIAP1, TSEN2, TSPYL5, TXNDC9, TYMS, UBE2N, UBP1, UCP2, URB2, UTP3, WDR12, YRDC, YTHDF1, YTHDF2, ZMAT3, ZNF12, ZNF217, ZNF35, ZNF512B, ZNF551

Down-regulated or lower (246):
CAV1, TRIM29, IFI27, DMXL2, MT1H, DDX10, KDM3A, RCAN1, SLC1A1, PI3, GPM6B, SERPING1, GABRP, OGA, DDIT3, CTSD, SERPINB1, GZMH, SCGB2A2, IFRD1, ZNF331, VNN1, LYPD3, ACADVL, ANK3,
MT1F, TSPYL2, CBLB, IER3, STMN2, MMP7, SCPEP1, POU4F1, RHOB, GLA, KRT5, TNFSF10, GLUL, CHI3L1, NMRK1, DNAJB9, EFHD1, EPHX1, MT1HL1, ABLIM1, PRTN3, PLS3, OAS1, NPC1, TLR4,
PPL, TUBB2A, MAP1LC3B, RDX, UBE2B, SULT1A1, SPSB3, LIMCH1, GJA1, HSPA6, RGS2, RGS1, ABCA8, ZNF638, CDK5RAP3, CITED2, SQSTM1, APOD, GBP2, TNFAIP3, FOS, MET, TGIF1, BTG1, POU2AF1,
CXCL5, ASS1, TMEM140, CHAC1, PRF1, KLHL24, PFKFB3, SLC2A3, NR4A2, PHIP, ATP6V0C, NUPR1, ISG20, NR4A1, DKK1, CDK14, NDRG2, GNLY, LTF, PLAUR, KRT16, PJA2, CRISP3, CLIC3, CST7,
ABCC3, C3AR1, NRCAM, PLEKHA5, TARBP1, ALOX5AP, PILRB, STX7, ENAH, PER1, DLX5, JMJD6, CAPN3, S100A7, KRT17, ZFP36, PHF1, IFI44L, KLF9, SPIN1, DNAJB1, RARRES1, NPIPA1, JUNB, BAMBI,
SERINC3, NFIL3, KRT14, MTUS1, PLAAT3, OASL, PADI2, DMTF1, MSX1, AVPI1, WDTC1, GABARAPL1, PAM, PTPN4, HBB, SLC7A1, FCGBP, PGGHG, CXCL8, BHLHE41, CBR3, ATF3, AKAP9, HSPA1A, HMOX1,
MT2A, ASNS, TSC22D1, VTCN1, TSC22D3, RGS16, MXI1, UBE2H, TUBA4A, NAMPT, DDIT4, MEF2C, USP11, NDRG1, IRF7, SLC3A2, CRYAB, ST6GALNAC2, IRS2, OFD1, MKNK2, PNRC1, S100A8, PTPRCAP, SAT1,
CHI3L2, CXCL13, FPR1, MARF1, ADD3, VAT1, SCGB1D2, NDRG4, SLC7A5, FOXO4, DEPP1, GSDMB, HERPUD1, CX3CR1, MT1M, KLF2, NRN1, CREM, NFAT5, CLU, BCL2A1, ATP2B1, PLPP3, EGR1, CD14,
ID4, MT1G, ADM, S100P, CLCN3, COQ8A, ZNF117, SLPI, ATF4, GULP1, AKR1B10, FGF9, G0S2, RRAGD, PRKCH, GZMB, ENPP1, UCHL1, PDE4D, PSAP, KRT1, BIRC3, SLC16A6, SLC7A11, DUSP5,
HBP1, JUN, CFD, C5AR1, AUTS2, CHGB, DUSP1, FTH1, HSPA2, LYST, MT1X, SGK1, FAIM, S100A9, LGALS3, GRN, KIFAP3, IL7R, CEBPB, DNAJB2, CALML5

Gene list: Veliparib
